MAP6D1
Homo sapiens, CM4AI KOLF21J CRISPRi Gene Perturbation Atlas, Harmonizome

Up-regulated genes (219):
ABCC12, ACKR5, ACRBP, ADAM18, ADAM2, ADGRG3, ADRA1B, AIFM2, AKNAD1, ALAS1, ALDH8A1, ALOXE3, ALPP, AMBP, ANGPTL8, ANKRD40CL, ANXA3, APOBEC1, APOC2, APOL6, APP, AQP1, AQP7, ARHGAP36, ARL13A,
ASB5, ASB6, ASPA, ATL2, ATOH1, ATP13A5, ATP1A4, ATP5MF, BCL2L14, BIRC5, BSND, BTBD16, C1orf146, C22orf42, C6orf58, CACNG3, CALML6, CAPSL, CARD18, CATIP, CBARP, CCKBR, CCNI2, CCR3, CDC27,
CELA3A, CEMIP, CES5A, CFLAR, CHODL, COL2A1, CPHXL, CRYBG1, CST4, CTAGE9, CXCR4, DAO, DCTN4, DHODH, DHX33, DNAI1, DRG2, ECM1, ELFN2, ENAM, ENO4, F8A3, FADS1, FBXL8, FCRL4,
FMOD, FRAS1, FSCN2, FYB2, GADL1, GAGE10, GALR2, GATA2, GCGR, GNRHR, GOLGA6B, GOLGA6C, GOLGA8R, GPR150, GYS2, GZMM, HBD, HCRT, HNRNPAB, HS3ST6, HTR3E, ICAM4, IDI2, IL33, INSRR,
IQANK1, JAKMIP2, KCNH6, KCNT1, KIF5C, KL, KRTAP13-4, LAIR1, LAMP3, LCN1, LEP, LHFPL6, LOC107986837, LOC124905976, LRRD1, LRRIQ3, LYPD5, MAGIX, MAP3K7CL, MARCHF8, MARCKS, MDFIC2, MFSD1, MMP20, MORF4L1,
MPIG6B, MROH2A, MS4A4E, MS4A5, MYCT1, MYF6, MYOM3, NCCRP1, NOBOX, NOX1, NPIPA8, NR5A1, NXPH4, OLIG1, OPRL1, OR1I1, OR2AT4, OR52E4, OSGIN1, OTUD6A, PADI4, PCDHA3, PCDHB6, PDE4DIP, PKD2L1,
PKDREJ, PLET1, PMCH, PNMA8A, POF1B, POU3F2, PPCDC, PPEF2, PPP1CC, PPWD1, PRG3, PROC, PRSS54, PSCA, PTH1R, QSER1, RD3, RDH8, RGCC, RGSL1, RHOA, RIC8A, RIOK2, RLBP1, RNF112,
RNF4, ROBO4, RPL3L, RUNDC3A, SELP, SERPINC1, SHD, SLC17A7, SLC25A1, SLC2A7, SLC32A1, SLC35D1, SLC38A8, SLC4A11, SLC52A1, SMPD1, SMYD4, SOCS2, SOX18, SPMIP10, SS18, STT3B, STX11, SYNE3, SYT3,
TAS2R19, TEX19, TGM1, TMEM176A, TMEM238L, TMIGD3, TRAPPC3L, TRAPPC6B, UCN, UGT2B4, UNC45B, VCX3A, YIPF7, ZNF496, ZNF503, ZNF608, ZNF831, ZNF835, ZNF841
